Organism: Homo sapiens
Source: Harmonizome dataset Carcinogenome Chemical Perturbation Carcinogenicity Signatures
Set type: small molecule perturbation
Association: gene-small molecule perturbation associations by differential expression of gene following small molecule perturbation
Measurement: gene expression by L1000 assay

Increased expression (15):
GFOD1 FCHO1 ADGRG1 RAI14 COMP BZW2 MAPKAPK5 BPHL CNPY3 APOE HLA-DRA FPGS RPP38 FRS2 SLC16A7

Decreased expression (10):
- CDC45 (cell division cycle 45)
- NGRN (neugrin, neurite outgrowth associated)
- CREG1 (cellular repressor of E1A stimulated genes 1)
- VPS28 (VPS28 subunit of ESCRT-I)
- PSMD2 (proteasome 26S subunit ubiquitin receptor, non-ATPase 2)
- CANT1 (calcium activated nucleotidase 1)
- DDX42 (DEAD-box helicase 42)
- IARS2 (isoleucyl-tRNA synthetase 2, mitochondrial)
- ANXA2 (annexin A2)
- MTFR1 (mitochondrial fission regulator 1)

Gene set: CRCGN015_MCF10A.WT.HP_24H:O21
sulfallate 11.19 um perturbation at 24 h in MCF10A.WT.HP (Carcinogenome)
